# CPC006 HEPG2 6H-16-hydroxytriptolide-0.08

Organism: Homo sapiens
Source: Enrichr library LINCS L1000 Chem Pert
Set type: genes differentially expressed after treatment with a drug or compound
Resource: https://clue.io/

Up-regulated or higher (70):
- AAGAB (alpha and gamma adaptin binding protein)
- ADCK2 (aarF domain containing kinase 2)
- ADCY9 (adenylate cyclase 9)
- ADSL (adenylosuccinate lyase)
- AGER (advanced glycosylation end-product specific receptor)
- ARHGAP19 (Rho GTPase activating protein 19)
- ARHGAP22 (Rho GTPase activating protein 22)
- BCKDHB (branched chain keto acid dehydrogenase E1 subunit beta)
- BCL2 (BCL2 apoptosis regulator)
- C2orf68 (chromosome 2 open reading frame 68)
- CALY (calcyon neuron specific vesicular protein)
- CAPN9 (calpain 9)
- CBLB (Cbl proto-oncogene B)
- CCND2 (cyclin D2)
- CCR3 (C-C motif chemokine receptor 3)
- CDKL3 (cyclin dependent kinase like 3)
- CFLAR (CASP8 and FADD like apoptosis regulator)
- CLCN4 (Cl-/H+ antiporter 4)
- CLOCK (clock circadian regulator)
- COCH (cochlin)
- CPNE6 (copine 6)
- DICER1 (dicer 1, ribonuclease III)
- DUSP7 (dual specificity phosphatase 7)
- EID1 (EP300 interacting inhibitor of differentiation 1)
- ERAL1 (Era like 12S mitochondrial rRNA chaperone 1)
- FGFR3 (fibroblast growth factor receptor 3)
- GJB3 (gap junction protein beta 3)
- ID3 (inhibitor of DNA binding 3)
- ID4 (inhibitor of DNA binding 4)
- IGFALS (insulin like growth factor binding protein acid labile subunit)
- IGFBP6 (insulin like growth factor binding protein 6)
- IGHM (immunoglobulin heavy constant mu)
- IL16 (interleukin 16)
- INF2 (inverted formin 2)
- IPPK (inositol-pentakisphosphate 2-kinase)
- ITGB3 (integrin subunit beta 3)
- KARS1 (lysyl-tRNA synthetase 1)
- KBTBD11 (kelch repeat and BTB domain containing 11)
- KCNQ2 (potassium voltage-gated channel subfamily Q member 2)
- KIF22 (kinesin family member 22)
- KLHL20 (kelch like family member 20)
- KRIT1 (KRIT1 ankyrin repeat containing)
- LHCGR (luteinizing hormone/choriogonadotropin receptor)
- LIG3 (DNA ligase 3)
- MAPRE3 (microtubule associated protein RP/EB family member 3)
- MPP3 (MAGUK p55 scaffold protein 3)
- NOX1 (NADPH oxidase 1)
- NPL (N-acetylneuraminate pyruvate lyase)
- NR2F6 (nuclear receptor subfamily 2 group F member 6)
- NR4A2 (nuclear receptor subfamily 4 group A member 2)
- PHC1 (polyhomeotic homolog 1)
- PLSCR1 (phospholipid scramblase 1)
- PMPCA (peptidase, mitochondrial processing subunit alpha)
- PNLIPRP2 (pancreatic lipase related protein 2 (gene/pseudogene))
- PPP1R7 (protein phosphatase 1 regulatory subunit 7)
- PRDM4 (PR/SET domain 4)
- PRDM5 (PR/SET domain 5)
- PRPF18 (pre-mRNA processing factor 18)
- PTMA (prothymosin alpha)
- RARB (retinoic acid receptor beta)
- RETSAT (retinol saturase)
- RGS9 (regulator of G protein signaling 9)
- RTN3 (reticulon 3)
- ST3GAL6 (ST3 beta-galactoside alpha-2,3-sialyltransferase 6)
- TBXA2R (thromboxane A2 receptor)
- TGM2 (transglutaminase 2)
- TM4SF1 (transmembrane 4 L six family member 1)
- TMEM158 (transmembrane protein 158)
- WWC2 (WW and C2 domain containing 2)
- ZKSCAN4 (zinc finger with KRAB and SCAN domains 4)

Down-regulated or lower (125):
- ABCF1 (ATP binding cassette subfamily F member 1)
- ADAM10 (ADAM metallopeptidase domain 10)
- ADAMTS2 (ADAM metallopeptidase with thrombospondin type 1 motif 2)
- ADH5 (alcohol dehydrogenase 5 (class III), chi polypeptide)
- ADH7 (alcohol dehydrogenase 7 (class IV), mu or sigma polypeptide)
- AGRP (agouti related neuropeptide)
- ALOX12 (arachidonate 12-lipoxygenase, 12S type)
- ANGPTL2 (angiopoietin like 2)
- ANKRD36BP2 (ankyrin repeat domain 36B pseudogene 2)
- ANXA11 (annexin A11)
- APEH (acylaminoacyl-peptide hydrolase)
- APOE (apolipoprotein E)
- ARHGAP28 (Rho GTPase activating protein 28)
- ARHGAP35 (Rho GTPase activating protein 35)
- ARID5B (AT-rich interaction domain 5B)
- ARL4D (ARF like GTPase 4D)
- ARRB2 (arrestin beta 2)
- ATF4 (activating transcription factor 4)
- ATP2B2 (ATPase plasma membrane Ca2+ transporting 2)
- ATP2C1 (ATPase secretory pathway Ca2+ transporting 1)
- ATXN10 (ataxin 10)
- ATXN7L1 (ataxin 7 like 1)
- BATF (basic leucine zipper ATF-like transcription factor)
- BBX (BBX high mobility group box domain containing)
- BEX4 (brain expressed X-linked 4)
- BMP15 (bone morphogenetic protein 15)
- BNC2 (basonuclin zinc finger protein 2)
- BSPRY (B-box and SPRY domain containing)
- BTC (betacellulin)
- C2 (complement C2)
- C3 (complement C3)
- C5 (complement C5)
- CA12 (carbonic anhydrase 12)
- CACNA1I (calcium voltage-gated channel subunit alpha1 I)
- CACNB1 (calcium voltage-gated channel auxiliary subunit beta 1)
- CADM4 (cell adhesion molecule 4)
- CAMK1G (calcium/calmodulin dependent protein kinase IG)
- CARMIL1 (capping protein regulator and myosin 1 linker 1)
- CASP3 (caspase 3)
- CCND3 (cyclin D3)
- CCT8 (chaperonin containing TCP1 subunit 8)
- CDC14B (cell division cycle 14B)
- CDK11A (cyclin dependent kinase 11A)
- CFLAR (CASP8 and FADD like apoptosis regulator)
- CHI3L1 (chitinase 3 like 1)
- CLDN11 (claudin 11)
- CLEC16A (C-type lectin domain containing 16A)
- CNIH1 (cornichon family member 1)
- COPZ2 (coat protein complex I subunit zeta 2)
- CROCC (ciliary rootlet coiled-coil, rootletin)
- CSNK2A1 (casein kinase 2 alpha 1)
- CTF1 (cardiotrophin 1)
- CYLD (CYLD lysine 63 deubiquitinase)
- CYP27B1 (cytochrome P450 family 27 subfamily B member 1)
- CYP4A11 (cytochrome P450 family 4 subfamily A member 11)
- DAXX (death domain associated protein)
- DHX34 (DExH-box helicase 34)
- DMAC2L (distal membrane arm assembly component 2 like)
- DNAJC1 (DnaJ heat shock protein family (Hsp40) member C1)
- DR1 (down-regulator of transcription 1)
- DSG2 (desmoglein 2)
- EED (embryonic ectoderm development)
- EGFL6 (EGF like domain multiple 6)
- EGFR (epidermal growth factor receptor)
- ENPP1 (ectonucleotide pyrophosphatase/phosphodiesterase 1)
- ESS2 (ess-2 spliceosome associated protein)
- EXOC3 (exocyst complex component 3)
- FBXO38 (F-box protein 38)
- FGFR2 (fibroblast growth factor receptor 2)
- FKBP4 (FKBP prolyl isomerase 4)
- FN1 (fibronectin 1)
- FNBP1 (formin binding protein 1)
- FOXC2 (forkhead box C2)
- GCFC2 (GC-rich sequence DNA-binding factor 2)
- GJB1 (gap junction protein beta 1)
- GNAS (GNAS complex locus)
- GRIN2C (glutamate ionotropic receptor NMDA type subunit 2C)
- GTF2E2 (general transcription factor IIE subunit 2)
- HCG4 (HLA complex group 4)
- HLA-C (major histocompatibility complex, class I, C)
- HROB (homologous recombination factor with OB-fold)
- HSPH1 (heat shock protein family H (Hsp110) member 1)
- HTATSF1 (HIV-1 Tat specific factor 1)
- ICAM3 (intercellular adhesion molecule 3)
- IGHM (immunoglobulin heavy constant mu)
- IGSF9B (immunoglobulin superfamily member 9B)
- JADE2 (jade family PHD finger 2)
- JPT2 (Jupiter microtubule associated homolog 2)
- KHDC4 (KH domain containing 4, pre-mRNA splicing factor)
- KIF14 (kinesin family member 14)
- KLHL21 (kelch like family member 21)
- KXD1 (KxDL motif containing 1)
- LAMP5 (lysosome associated membrane protein 5)
- LINC00597 (long independently transcribed non-coding RNA 597)
- LPGAT1 (lysophosphatidylglycerol acyltransferase 1)
- MAP2K5 (mitogen-activated protein kinase kinase 5)
- MELK (maternal embryonic leucine zipper kinase)
- MNAT1 (MNAT1 component of CDK activating kinase)
- NNT (nicotinamide nucleotide transhydrogenase)
- NREP (neuronal regeneration related protein)
- PLSCR4 (phospholipid scramblase 4)
- PLXDC1 (plexin domain containing 1)
- PLXNA1 (plexin A1)
- PPP1R17 (protein phosphatase 1 regulatory subunit 17)
- PSIP1 (PC4 and SRSF1 interacting protein 1)
- PSMD2 (proteasome 26S subunit ubiquitin receptor, non-ATPase 2)
- PTK2B (protein tyrosine kinase 2 beta)
- RAD9A (RAD9 checkpoint clamp component A)
- RECK (reversion inducing cysteine rich protein with kazal motifs)
- RGS10 (regulator of G protein signaling 10)
- RNASEH2A (ribonuclease H2 subunit A)
- RXYLT1 (ribitol xylosyltransferase 1)
- SH3BP5 (SH3 domain binding protein 5)
- SIKE1 (suppressor of IKBKE 1)
- SLC22A1 (solute carrier family 22 member 1)
- SLC3A2 (solute carrier family 3 member 2)
- SMNDC1 (survival motor neuron domain containing 1)
- SSTR3 (somatostatin receptor 3)
- STAT3 (signal transducer and activator of transcription 3)
- STAT5B (signal transducer and activator of transcription 5B)
- SYP (synaptophysin)
- TBPL1 (TATA-box binding protein like 1)
- TMCO1 (transmembrane and coiled-coil domains 1)
- YJU2 (YJU2 splicing factor homolog)
- ZNF586 (zinc finger protein 586)
